# Omeprazole (sodium)_AsPC-1

Organism: Homo sapiens
Source: Harmonizome dataset Tahoe Therapeutics Tahoe 100M Perturbation Atlas
Set type: drug perturbation
Association: gene-drug perturbation associations by differential expression of gene following drug perturbation
Measurement: gene expression by RNA-seq

Omeprazole (sodium) perturbation in AsPC-1 cell line (Tahoe Therapeutics)

Increased expression (100):
AKAP12 FTH1 LMTK2 EPS8 MBOAT2 SLMAP B4GALT5 ARPC1A UBA6 ADAM9 NCOA3 ITPRID2 PGK1 BNIP3L ITGB1 VEZT ADAM17 LPGAT1 SEMA3B TAX1BP1 POTEF GPCPD1 KCNK1 SLC20A1 MXD1
NUP58 TMEM41B PPP2R2A PLEKHA1 CORO1C UGCG ZNF292 CDH17 KCMF1 NAMPT PPARG ESYT2 MYO6 RCOR1 ATP13A3 FAM107B ERO1A NEK7 SNX9 STAM FGD4 PIK3C2A NCKAP1 ARHGAP42 MUC17
SLK OSBPL3 PSMD14 PELI1 ELF3 TPM3 UPP1 FOSL1 GDA HPCAL1 ITCH MCU TMF1 CYP3A5 USP3 CD164 FA2H FXR1 RNF145 DPY19L1 LMO7 GARS1 RBPJ MARCHF6 CCNL1
UBAP1 THOC2 C1orf52 MATR3 TJP2 CLINT1 RHOF KDM5B ACTR3 TNIP1 LHFPL2 ADAM10 SPTBN1 PROSER2 SULF2 RALA CDC42SE2 ARL6IP1 OPTN TM9SF2 ABI1 NOS1AP SMG7 SMC3 PTPN12

Decreased expression (100):
SMURF1, TMSB10, EFNA5, LAMB3, EGFR, ITGA2, GAPDH, NDRG1, ARPC1B, ASPH, ANXA2, AHNAK, HMGA2, SLC35F3, DOCK5, S100A10, ZSWIM6, PSD3, GBE1, MAML2, NPSR1, VIM, INTS6, DDX60L, IMMP2L,
LAMA4, DIAPH2, FLNB, EXT1, F3, HNRNPA2B1, ZBTB20, GREB1L, THSD4, SP100, HDAC9, ERRFI1, AGAP1, PDE4D, RABGAP1L, BRIP1, LPP, RPLP1, PMM2, PARP14, MAP4K4, DHRS9, LRRFIP1, NABP1, PITPNC1,
SMAD3, ANTXR2, RASAL2, LAMC2, ABTB3, EHBP1, HDLBP, SDC4, OGDH, PRELID2, MBNL1, HSP90B1, SKAP2, HIVEP2, ACTN4, RNF213, STAT1, ASAP1, RIGI, AGO2, FER, MYOF, PLEC, ASAP2, FUT8,
MCL1, CFLAR, RPL23, FBXO11, MYO1E, TGM2, CDK13, FUS, RPS6, RRBP1, ETS1, RAD51B, ENO1, EXOC4, LARP4B, PDXDC1, HSPA5, LOC112694756, SEM1, TM4SF1, PABPC1, GOLGB1, MT2A, EIF4G3, FBXW7
